Organism: Homo sapiens
Source: Harmonizome dataset LINCS L1000 CMAP Signatures of Differentially Expressed Genes for Small Molecules
Set type: small molecule perturbation
Association: gene-small molecule associations by differential expression of gene following small molecule perturbation
Measurement: gene expression by L1000 assay

Increased expression (61):
TIMP1 LAMC2 EGR3 PHLDA1 MMP12 IER3 ACP5 CST6 PDLIM4 EGR2 CXCL8 1060P11.3 FOSL1 CD44 CAMK2N1 TACSTD2 DKK1 MYC CTNNAL1 XIST AREG MREG SLCO4A1 CCN1 NOP16
CD40 TSPYL5 CDCP1 F2RL1 MAFF NR4A2 NETO2 COL6A2 SPRY4 MMP9 XPNPEP1 KRT6B UPP1 ITGA6 NR4A3 CYP27B1 FXYD5 TGFA FABP7 CA2 IGF2BP2 TNFRSF11B SPRY2 CSGALNACT1 G0S2
SLC35F2 PHLDA2 GALNT3 IFRD2 SLC43A3 DUSP5 ALDH1A2 HBEGF TIAM1 DUSP4 QPCT

Decreased expression (68):
PIR EFEMP1 ALDH3A2 HPGD TP53I3 KRT4 RHOB ELF3 THAP11 CXCL14 GPX3 GAB2 CRIP1 EPHX1 ESR1 CA12 TNS1 BTG2 RPS4Y1 RIN2 UBR7 BST2 NHERF1 SELENOP CLU
PEG10 IFI27 PRKAR2B ALDH6A1 TSC22D3 BAMBI PHYH ABHD4 LMO3 DDX3Y AKR1C3 UCP2 NUPR1 ME2 AKR1B10 NFIB ACKR3 DERA PBX1 HSPB8 MEIS2 MECOM CFD ADA HACD2
MATN2 MBNL2 AGR2 DDIT4 DEFB1 SCPEP1 RPS6KA5 EIF1AY HAUS4 NDUFB1 SH3BGRL ALDH2 DHRS2 TOB1 HSD17B11 IFI6 FOLR1 CEACAM6

Set: BRD-K24496482_SB590885_BT20_24_h_1.11_um
